DGCR2
Homo sapiens, CM4AI KOLF21J CRISPRi Gene Perturbation Atlas, Harmonizome

Up-regulated genes (240):
ABCG5, ABRA, ACAD8, ACE2, ACOD1, ADAM29, ADAT3, ADGRD1, ADH1A, AGPAT5, ALLC, ANXA10, ART1, ASB4, BARX2, BBC3, BIRC7, BLTP2, BPIFC, BPNT2, BTBD16, C1QL2, C1QL3, C1QL4, CA6,
CALR, CAPZA1, CASKIN2, CASP5, CATSPERZ, CCDC198, CD6, CD8B, CDKN2A, CDX4, CEP57L1, CERKL, CES5A, CFAP141, CFHR3, CHRM1, CLDN2, CLEC19A, CLEC6A, CNTN6, CPA2, CPLX1, CPLX3, CPSF4L, CPT2,
CRYGA, CSF1R, CSNK2A2IP, CTSE, CX3CR1, CXCL13, CXCR4, CXorf58, CXorf65, DCAF12L2, DDX21, DDX31, DMRTB1, DNAJC22, DNASE2B, DPPA2, DRD1, DUSP29, EXTL1, FAM131B, FAM90A26, FBXO15, FBXO44, FCHSD1, FHIP1A,
FOSB, FYB1, GLOD5, GOLGA7B, GPR150, GPR21, GPR26, GPR37L1, GPR82, GREB1, GRIN2B, GUCY2F, GYS2, H1-8, H2BC21, H2BW2, HCRT, HEBP2, HIC1, HIF3A, HINFP, HLA-DRB5, HNF4G, HTRA4, IGFBP1,
IL1RAP, IL23R, INHBC, IQCJ, IRX4, ITGB6, KCNC2, KHDC3L, KLK12, KRTAP12-1, LCORL, LCT, LETM1, LIAT1, LIMA1, LOC114841035, LPO, LRRC15, MAGEA11, MAPDA, ME3, MEIS1, MEPE, MMAB, MOV10L1,
MRGPRX3, MTMR11, MYL10, NDUFAF7, NKAPL, NOBOX, NR1I2, NRROS, NT5C2, OGDH, OR1D2, OR4D2, OR52B2, OR52K1, OR5B2, OR5H2, OR5P3, OR8A1, OSBPL6, OXT, PCDHGA4, PCGF2, PDXDC1, PEX5L, PITPNA,
PKD2L1, PKD2L2, PLB1, PLCB2, PLEKHG4, PLEKHG7, PLVAP, PM20D1, POC1B-DUSP6, PRKAR2A, PRKX, PRM1, PROC, PRPH, PRR15L, PSCA, PSG6, RAPGEF5, RDH8, RFX6, RGCC, RGS11, RNASE6, RNF113B, RRAD,
RSAD2, RTP1, SDR9C7, SDS, SERPINA5, SERTM2, SF3B6, SIGLEC1, SKP2, SLA2, SLC12A5, SLC20A1, SLC28A2, SLC7A10, SLC9A1, SMAD1, SMLR1, SOAT2, SOCS5, SPINT1, SPMAP2, SPMAP2L, SPMIP1, SPSB4, SPTLC2,
SSX2B, STEAP4, SULT2A1, SYTL1, TAF9B, TAS2R1, TBC1D3L, TECRL, TEX13D, TGM4, THTPA, TIGIT, TMEM235, TMPRSS13, TNFRSF11B, TNNI2, TNR, TRIM51, TRIM55, TRPM2, TRPV3, TRPV6, UBE2E2, UBL7, UBXN2B,
UNC13C, UTS2B, VN1R2, VSTM1, WDFY4, WNT4, XAF1, XKR3, XPO1, ZBTB1, ZDHHC8, ZG16, ZNF474, ZNF839, ZSCAN4
